# 1,25 dihydroxyvitamin D 5280453 human GSE15947 sample 2493

Organism: Homo sapiens
Source: Enrichr library Drug Perturbations from GEO
Set type: genes differentially expressed after treatment with a drug or compound
Resource: http://www.ncbi.nlm.nih.gov/geo/

Up-regulated or higher (329):
PTGES, IGFBP6, BOLA2, LYPD3, CD151, COL16A1, CCDC88C, SULT1A1, CAVIN2, FAM110C, CD1D, PLAT, EFL1, ATP6V0E2, MATK, SEMA4B, FOS, MIR100HG, EHBP1L1, PNPLA3, ABLIM3, ZDHHC23, UCA1, NPTX2, GRAMD4,
THBD, JUNB, LMO2, DNER, NGEF, SDK1, G6PD, RTN4R, HR, DDIT4, PTAFR, PRR15, RASSF5, HRCT1, TMEM40, TINAGL1, PLAU, SPRR1A, NMU, ECHDC3, LMCD1, MAL2, RNF24, HSPG2, IFITM10,
PLCD4, CD14, INPP1, CASTOR1, FAT2, ITGB6, RYR1, CLDN7, SNN, CLCF1, HMOX2, LOC346887, NGF, CFD, TXNRD1, NIPAL4, ELOVL7, PAQR7, FAM86B1, ARHGEF28, TMEM52, SLC68A1, PLA2G10, IGSF8, LDLRAP1,
PRR5, FTH1, ATOSB, MREG, RHOF, TPD52L1, ULBP2, ABLIM1, ADIRF, SULT1A4, BGN, SNHG4, SLC4A7, CHST7, PDE2A, AFAP1L2, KLK10, GPRC5A, ADGRF4, CGN, RHPN2, PTGS2, TM7SF2, HOMER2, SNX8,
MED24, CDA, MAFB, RAD9A, TMEM91, SOX7, TSKU, NSDHL, ARRDC4, TCF7L2, GEM, CRLF1, KRT13, SEMA3B, KLK6, ID1, NINJ1, SH3TC1, HES1, SYNC, FOXQ1, SLC1A5, PI3, CALML3, PNLIPRP3,
PRXL2A, GPX3, SLC45A4, ADAMTS15, GADD45A, ANOS1, CLMN, RAB26, PITPNC1, CA12, IGFBP2, IRS1, PPARG, CYP24A1, SEMA6D, CLDN11, CYSTM1, HAS3, ARHGEF37, ANKRD39, HIVEP2, PTK6, ZNF165, P2RY2, FOXO1,
PORCN, MIR31HG, CAMP, TMEM38A, DENND6B, MOK, AKAP12, DUSP10, DOCK11, HOMER3, CST6, FOCAD, ALOX5AP, MELTF, ADSS1, FAM86C1P, WDSUB1, GATA6, CLIC3, SPRR1B, KIF26A, EPHB6, TFRC, NET1, SGPP2,
LAMB3, HBEGF, SEMA3F, SHE, STK39, DKFZP586I1420, ETNK2, ZNF185, IL1B, LOC100508342, CREG1, PLXNA2, FABP5, G0S2, ADAMTSL3, AKR1C1, SEMA3C, HCAR3, C1QTNF5, HIF1A, OSR2, CRABP2, USP2, YBX2, MALL,
TMEM79, LYPD5, TRIM56, ORAI3, MFSD2A, TMPRSS4, CLMP, BGLAP, CTSD, ZNF436, SHLD1, LOC284837, MAPK13, GPCPD1, CIB1, UPP1, GBA2, MEX3B, SERPINE1, TPST1, MARCHF3, FTH1P5, KLK5, ERMP1, FXYD3,
PDPN, LHFPL2, SLC1A1, ALDH3B2, MMP28, CLU, CDC42SE2, AQP3, TSPAN1, TMEM184A, ARHGEF16, CYP4F11, KRT16, FOSL1, NUDT18, SLPI, CHRM3, TFCP2L1, LBH, KRTDAP, MVK, WEE1, RAET1E, CEL, ABTB3,
GRB7, STEAP3, ABHD14A, CENPV, EHBP1, MAOA, KCNJ2, CA9, AKR1C3, SULT1A2, ZFP36, KCNQ5, NRIP1, METRNL, S100A3, ROM1, TIMP4, SERPINB1, MCAM, GLDC, C2CD2, IDH2, ITPKC, BARX2, SLC46A1,
PADI3, FBLIM1, TRIM6, NFKBIA, EOMES, DKK1, ARSI, IL15RA, LOC283357, PLCD3, PLA2G4A, ELMO3, VPS37B, ELAPOR2, CITED4, KCNN4, GDPD3, PIR, AGO2, SERPINE2, MAP3K21, EGR3, SLC37A2, SRPX, CA2,
TFAP2C, ADM, AIFM2, LGALS7B, DTX4, SMIM3, MAMLD1, IER5L, TRAF4, GAMT, KLF4, FADS1, KRT6B, COMTD1, SYK, CAPNS1, SFTPD, MVP, NIBAN1, HAUS7, MTSS1, SEC14L1, CHST11, TUBA1A, PSD3,
PLPP2, LOX, ADGRE5, SULF1

Down-regulated or lower (271):
ABCG1 ADAMTS17 AMIGO2 ANKH ANKRD2 ANXA6 APCDD1 APOBEC3B ARL9 ARMCX1 ARSJ ASPHD2 AXL AZIN2 BASP1 BCL11B BNIP3L BST2 C1QTNF1 C1QTNF2 C1R C1S C3 CABYR CALCOCO1
CAMK2B CARD16 CASP1 CCDC3 CCDC80 CCK CCL2 CCN1 CCN2 CCND2 CCNJL CD24 CDC42EP3 CFAP251 CHAC1 CHST15 CHST2 CIMAP1C CLDN1 CLIP2 CMPK2 COL5A1 COL5A2 CPA4 CRYL1
CTSV CXCL14 DDX60 DENND2B DLK2 DOK7 DTX3L DUSP6 EDN1 EFNA1 EFNB2 EMP3 EPHA7 EPHB3 EPSTI1 ETS1 ETS2 EVA1A F2R F2RL1 F3 FAM167A FBLN5 FBN2 FHDC1
FIBIN FJX1 FLRT2 FN1 FOXO6 FRMD5 FST GADD45B GAS6 GBP3 GCNT1 GCOM1 GJB2 GJB6 GLRX GNG11 GNG12 GPC4 H2AC18 H2AC6 H2BC11 H2BC12 H2BC12L H2BC21 H2BC5
H2BC6 H2BC7 H2BC9 H3C10 HERC5 HLF HOGA1 HSF2BP IER3 IFI27 IFI35 IFI44L IFI6 IFIT1 IFIT3 IFIT5 IFITM1 IFNK IGFBP3 IGFBP4 IL12RB2 IL2RB IL6 IRF7 IRF9
ISG15 ITGAV ITPRIP JAG1 JAG2 KCTD14 KDR KIF18A KLHL25 KRT15 KRT32 KRT80 LAMC2 LAMP3 LHFPL6 LIMCH1 LINC00324 LOC100288693 LOC100506480 LOC100506718 LOC100506870 LOC284023 LPXN LRIG3 LTB4R
LTBP1 LXN MAN1A1 MARCHF4 MARCKS MATN2 MEST MFAP2 MFAP5 MGLL MMP2 MOSPD1 MPZL2 MRAP2 MRGPRX3 MT1M MX1 MYADM MYD88 NEDD4 NEURL1B NMI NNMT NTM NTN4
NUAK2 OAS1 OAS2 OLFML2A OPTN PAG1 PAMR1 PARP12 PARP14 PARP9 PCDH7 PDGFC PDP1 PGBD3 PHACTR3 PHLDA1 PIK3IP1 PIP4P2 PJA1 PLAC1 PLD6 PLEKHA1 PLK2 PLSCR4 PPM1M
PRICKLE1 PRR16 PRSS23 PSMB8-AS1 PSMB9 PTGER4 PTHLH RAB3B RAB42 RASSF10 RELB RERG RHOBTB2 RIGI RPS6KC1 S100A8 SALL2 SAMHD1 SCEL SCN4B SELENOM SERPINB13 SERPINB2 SERPINF1 SERPINF2
SERTAD4 SERTAD4-AS1 SFTA1P SH3RF3 SHFL SLC7A8 SLCO2A1 SLCO3A1 SMOC1 SNX30 SOSTDC1 SPARC SPINK6 SPRY2 ST3GAL5 STAT1 STING1 STK10 SUSD2 SYNE3 TAGLN TAP1 TCF7L1 TGM1 TGM2
THAP1 TMEM263 TMEM64 TNFSF15 TNNC1 TNS1 TNS2 TP73 TRAM2 TRIM21 TRIM59 TSPAN5 TXNRD2 UBE2L6 UGCG VAV3 VDR VEGFC VWA5A WBP1L ZBED2

Study: GSE15947
